Gene set: Kaposi Reveal Glucose Lipid GSE100684 1
Species: Homo sapiens
Database: Enrichr library RNAseq Automatic GEO Signatures Human
Study: GSE100684
Set type: genes differentially expressed between conditions of a GEO RNA-seq study

Up-regulated or higher (250):
ESM1, CYBB, WIPF1, COL10A1, NPL, SH3PXD2B, ITGB2, SLC20A1, ARHGDIB, SERPINE2, HCLS1, MARCHF1, GPSM3, RECQL, ST8SIA4, IL21R, ANGPT2, NLRC3, CCDC88A, UACA, RAB43, TFPI, CTHRC1, IFI30, CHST11,
LILRB2, PROS1, FYB1, PRCP, SPARC, TGFB1, LIPA, LOX, CCL21, RHOJ, CSGALNACT1, FLT4, WAS, GNG10, INPP5D, CLIC2, NLRC5, TMC8, SERPINB9, HCK, LACC1, MYO5A, TIE1, CD72, SMAD1,
F2R, ITGA9, COL5A1, C1orf162, PCDH17, FCGR1CP, CD86, CFI, SEC24D, GLT8D2, LYN, PPEF1, GGTA1P, HMOX1, CAPZA1, PRF1, MTHFD1L, RAI14, SLAMF8, C1QTNF6, ZEB1, TGFB3, MMP16, GIMAP5, MMP1,
L3MBTL3, DOCK10, LGMN, CD200, GLIS3, SAMHD1, IL32, FCGR1BP, RAB31, ITGAV, RASSF4, HECW2, ETS1, MS4A7, IGKV3-11, NCF1, EMILIN1, UBE2L6, FLI1, C2, GMIP, MRC1, MS4A6A, SCRN1, CALU,
IGKV1-27, LGALS9, TCF4, TLR8, PALD1, IGKV3D-15, JAK3, C1QA, IGLV3-19, ZMAT3, LUM, LAPTM5, DPY19L1, IFI44, MMP11, CCDC102B, PIP4K2A, SLC7A7, CARD6, LOXL2, MEGF6, SELPLG, SDS, P2RY6, MARCKS,
DAB2, PLXDC1, NR5A2, MSR1, STAB1, HLA-DRA, DISC1, SGIP1, PSMB9, DRAM1, PODXL, C1QC, FNDC1, LY96, TMEM26, NAPSB, ASAP1, CHN1, IL2RA, PARVG, PRKG1, SIGLEC7, ELK3, NREP, ZNF532,
ADGRE2, TRIB2, CXCR2P1, BTN3A3, GNB4, ARHGAP9, RASAL3, UBE2J1, ARHGAP4, FCGR1A, CD163L1, FCGR2A, DYNLT5, CERKL, C3AR1, ADAM12, IL18BP, TEP1, NAT1, CEP170, PROX1, C1QTNF5, DOCK4, MYO1B, RP11-488L18.4,
VMP1, CTSS, COL18A1, MLKL, CORO1A, FCGR3A, FAM171B, TRAF5, HAPLN3, RASGRP3, ARHGEF3, DDX60L, COL5A2, MCTP1, IGSF21, ARPC1B, RGL1, ARSB, MNDA, HLA-DQA1, HEG1, MGAT4A, KIF21B, MYO1F, COTL1,
TYROBP, NCKAP1L, CCL18, GIMAP4, HLA-DPB1, HLA-DRB3, OLFML2B, RNASE6, LILRB4, CTSB, KCNN3, NCF4, LAMB1, RCSD1, AOAH, GPRIN3, MYLK2, MYO1G, SAMD9L, BIN2, CD14, C1QB, PDPN, CALCRL, CD93,
MSL3, CD300LF, SAMD9, ADAM19, TEK, CALHM6, CASP4, CD53, CTSL, RUBCNL, CD84, CLEC2B, PREX1, AIF1, LIMD2, PHEX, NOX4, KLHL3, BMP2K, TRIM38, LCP2, SLC40A1, ENPEP, OAS2, PILRA

Down-regulated or lower (250):
AACS, ABCD2, AC007325.2, ACACA, ACACB, ACSF2, ACSL1, ACSS2, ACTG2, ADCY5, ADCY6, ADH1B, ADIPOQ, ADIPOR2, ADIRF, ADORA1, ADRA2A, AGPAT2, AIFM2, AKAP1, AKT2, ALDH2, ALDH6A1, ALDOC, AOC2,
AOC3, AOC4P, AQP7, ARHGEF16, ASPH, ASPNAT, ASS1, ATOH8, ATP2C2, ATP6V1B1, ATP9A, BTNL9, C14orf180, C1orf115, C1QTNF7, C2CD2, CA9, CAB39L, CALB2, CALN1, CASQ2, CCDC85A, CDKN2B, CDO1, CEBPA,
CES1, CIDEA, CIDEC, CKB, CKMT2, CLIC3, CLSTN2, CLUH, CNN1, CRYAB, CS, CSAD, CYB5A, DBNDD1, DCXR, DEFB132, DGAT2, DHRS11, DNAJB2, DTNA, ECRG4, EFNA3, EFNA4, ELOVL5, EMILIN3,
EPDR1, EPHX1, EPS8L1, EXTL1, EZH1, FABP4, FADS3, FAH, FAM47E-STBD1, FASN, FDFT1, FGF22, FGFBP2, FHL1, FOXC1, FXYD1, G0S2, GCHFR, GHR, GJC3, GKAP1, GLYAT, GNAZ, GPC6, GPD1,
GPT, GRK3, GYG2, H2AJ, HADH, HEBP2, HEPN1, HIF3A, HMGCS2, HOXC10, HS3ST6, HSBP1L1, HSPB6, HSPB7, HYAL4, HYI, KANK1, KANK4, KCNIP2, KCNQ4, KLB, KLF15, KRT8, LEP, LETMD1,
LGALS12, LIN7B, LIPE, LIPH, LMO3, LMOD1, LMTK3, LPL, LRIG1, MACROD1, MAL, MAOA, MELTF, MEST, MGST1, MIR1199, MLXIPL, MMD, MRAS, MTARC1, MTURN, MYEOV, MYOM1, MYORG, NDRG2,
NECAB3, NNAT, NPTX2, NTRK3, NXPH4, ORMDL3, PC, PCK1, PDE8B, PDZD2, PECR, PEX11A, PEX19, PHLDA3, PIGR, PKD1L2, PLAAT5, PLD6, PLEKHB1, PLIN1, PLIN4, PLXNB3, PMM1, PNPLA2, PODXL2,
PPARG, PPME1, PPP1R1A, PPP1R1B, PRDX2, PRKAR2B, PSORS1C1, PTPRQ, RAB40C, RBBP8NL, RBP4, RDH13, RETSAT, RHOD, RNF150, RP11-574E24.3, RTN3, RUNDC3A, S100A1, S100B, S100P, SAPCD2, SCD, SCMH1, SCNN1B,
SELENBP1, SEMA3G, SERINC2, SFRP5, SHMT1, SLC1A5, SLC25A10, SLC25A23, SLC25A4, SLC29A2, SLC29A4, SLC2A4, SLC6A8, SLURP1, SNTA1, SOD3, SORBS1, SORT1, SPTBN4, STARD10, STK39, SULT2B1, SYNM, TECR, TF,
THRSP, TIMP4, TLCD2, TLN2, TM7SF2, TMEM134, TMEM25, TMOD1, TNNC1, TNS1, TRAP1, TRARG1, TSKU, TSPAN1, TST, TYSND1, UGT3A2, UNG, VKORC1L1, VSIG10L, WIF1, WNT11, WWC1, ZNF219, ZNF511-PRAP1
